Organism: Homo sapiens
Source: Harmonizome dataset LINCS L1000 CMAP CRISPR Knockout Consensus Signatures
Set type: gene perturbation
Association: gene-gene associations by differential expression of gene A following perturbation of gene B
Measurement: gene expression by L1000 assay

Increased expression (249):
GNAS, TMEM158, JCHAIN, LEF1, SIRT3, RHOBTB3, OLFM4, MLPH, DNAJA3, FASN, TMSB15A, MICAL2, IRS2, NELL2, ADGRF5, TENT4A, PDGFC, GOLM1, DEGS1, NBPF10, NFATC3, ARNT2, SLC7A8, TBL1X, BRD4,
PCP4, NETO2, CHKB, PDE4A, TGFBI, CHST2, LPCAT1, COL6A2, RAD23B, PRKCA, SFTPB, KANK2, SRRM2, TGM2, CPB1, ZBTB18, ZDHHC6, GANAB, PRKAR1A, SFTPC, SFTPA2, SEMA3C, GNA11, CYP2B6, TGOLN2,
CERK, EXPH5, LUM, SMARCC2, PAFAH1B1, NBL1, EIF4G1, NAV2, MAF, SLIT2, AKR7A2, SPON2, ACSL5, ADARB1, GOLGA8A, HLA-DQA1, HIRA, FAM120A, LAMA5, KLF13, SLC35E2B, INPP5A, COL4A5, SLBP, NR2F1,
RERE, CDC42EP3, EPHB2, MGRN1, PPP3CA, KIF5B, TLN1, NUMA1, DYNLL1, RAPSN, TFPI2, PAX5, SIDT2, TBX3, DDAH1, ZEB1, CCDC47, IKZF1, ALDH3A2, POU2AF1, SMARCA4, RXRA, COL6A1, CD209, DNMT1,
IGFBP2, TGFB1I1, EIF4G3, PGGHG, DVL1, COLEC12, AKR7A3, NUSAP1, PLA2G4A, MAGEA3, KCNS3, ATP8A1, PFKM, ARID1A, SOBP, DGKD, KLK2, DACH1, MYBL1, SMCHD1, TGFB1, GARS1, TIMELESS, NID1, ELAPOR1,
BCHE, FOXM1, AP2A2, NDNF, EDNRA, ZFP36L1, IPO9, NPC1, BTBD3, TYMS, MPRIP, MRTFB, PLCB3, IL13RA2, RBM26, PRKCB, PDIA3, MAGED1, ALOX5, PSD3, NOTCH2, NVL, LAMP5, PDLIM7, ESYT1,
PLXNB2, TCF4, MAN1C1, CDC42BPB, TPP1, TRAF5, TMEM259, ADCY9, ADCY1, CCNL2, SUCLG2, ZMIZ1, FGFR1, ALDH1A2, COL4A3, PI4KA, HERC2, SPG11, ZZEF1, COL4A6, SPOCK1, PRKDC, KCNK3, NSMF, APLP2,
NAA15, FZD2, HNRNPA3, PCGF3, NUCKS1, SGSM2, NADK, SCUBE2, NCAM1, MEIS2, EXOC7, CHD7, ZNF318, THOC2, MAOA, ANKRD10, SLC6A15, PACSIN2, TRIO, EIF3B, EML3, USP13, TIMP1, PNPLA6, KLK3,
SORD, GABBR1, CTBP2, CHP1, PCMTD2, MFHAS1, CCDC86, SELENBP1, NCOR2, GATA2, SRSF4, CSGALNACT1, SLC75A1, CROCCP2, SNTB2, PCDH9, SRSF1, MTRR, RALGDS, CEACAM6, CIT, FKBP4, WWC3, EPHX2, KPNB1,
INPPL1, PRKACB, MN1, PIEZO1, MAML1, GSE1, GOLIM4, CDC25B, CDC7, ENC1, SKP2, CDK13, ESPL1, ACADVL, GALNT7, CD40, OGDH, TMPRSS2, AKAP12, LY6E, NDC80, MCOLN1, ACSL3, ITPR1

Decreased expression (249):
GAPDH, S100A8, S100A9, CSTA, S100A7, CRYAB, KRT14, ANXA1, KRT23, MAL, F2RL1, AKR1B10, ATF3, PERP, DEFB1, KRT5, PI3, SERPINB1, SLPI, CLU, SERPINB2, TRIM29, ANXA2P2, GMDS, CD59,
BAMBI, KRT6A, CXCL8, SCRG1, GPX2, KLK10, MFAP5, AK4, ISG20, KRT13, AKR1C3, THBS1, CLDN10, THBS2, SCGB2A1, TUBB2A, KRT6B, TMEM47, IL15, IFI27, KYNU, SELENOW, SPRR2B, TRIM16, KRT15,
BBOX1, SNHG32, ADM, F3, MYO1C, CLTB, S100A10, SPRR1B, CRIP1, CXCL5, KRT16, BTF3P11, SPRR3, FABP5, SYNGR3, ALDH1A1, SAR1B, ACKR3, FABP7, CYB5A, GLDC, PPIF, SPRR1A, PTHLH, TUFT1,
PMP2, DNAJB1, NEU1, GPX3, SAT1, HSPA1A, AHNAK2, SCGB2A2, KHDRBS3, GCA, B4GALT4, DNAJB4, RCAN1, IFIT3, DSP, H2AC6, MT1X, EMX2, LGALS4, DOK5, COX6B1, PSMB3, BHLHE41, PROM1, PLSCR1,
KCNJ15, KLK8, VNN1, TNFAIP3, PLP1, HSBP1, KLK7, MRPL18, TM4SF1, PITX3, HBB, PPP1R3C, AREG, LMCD1, LSM1, TIMP4, COMMD3, DNAJC6, CAPG, CRCT1, TANK, TMEM14A, CYB5R1, SERPINB5, DKK1,
ADAMTS1, S100A14, KLK6, UPK1B, RPP40, TIMM22, ADA, ANO10, TNFAIP6, HSPB8, ADGRG6, TTC1, S100A2, SERPINB3, KLK11, SELENOT, SIRT5, BUD31, PDZK1IP1, YPEL5, IGBP1, FOXC1, MUC5AC, UGT2B28, KRT17,
SELENOP, SERPINB8, RHCG, PLIN3, TLR4, SKP1, ADAM28, CXCL12, CRIPT, TUBA4A, TNFSF10, FOS, COX4I1, IER5, CYBA, SRPRB, CMAHP, BIRC3, CLIC4, BCL2A1, HIKESHI, COX7A2, ETNPPL, GOLT1B, PADI2,
VSNL1, TRIM22, DNAJB9, ITGAV, ABCG2, KLK5, MICB, MFAP3L, PLLP, DEPP1, EAF2, DUSP11, CDKN1A, TFPI, MGST3, B3GNT2, CARMIL1, SIVA1, AQP3, AGT, DDX11, RABAC1, CSTB, KLF6, ANXA2,
IL1RN, CIAO2B, TSPO, CNOT4, PSMB8, EAPP, YIPF5, CEL, SF3B5, COX5B, TXNL1, CASP4, PSMD10, OXTR, GSTO1, DAXX, GRAMD2B, TMED3, TXNDC9, HSPA2, CHEK2, CFH, PECR, IFT20, DHRS7B,
UBE2L6, ATP6V1F, FTH1, PGGT1B, PRKCQ, HTRA1, IRF6, EVI2A, GADD45A, SCEL, OSTF1, PMAIP1, PRRG1, ABCB1, ACSL4, RPL14, MEN1, COXFA4L2, PPA1, ACAA1, MED6, UGT2A3, HEBP2, CLCA4

Set: SREK1
splicing regulatory glutamine/lysine-rich protein 1. This gene encodes a member of a family of serine/arginine-rich (SR) splicing proteins containing RNA recognition motif (RRM) domains. The encoded protein interacts with other SR proteins to modulate splice site selection. Alternatively spliced transcript variants encoding multiple isoforms have been observed for this gene. [provided by RefSeq, Jul 2012] (NCBI Entrez Gene Database, 140890)
Link: https://ncbi.nlm.nih.gov/gene/140890
